CPC004 HCC515 6H-bibx 1382 dihydrochloride-10.0
Homo sapiens, Enrichr library LINCS L1000 Chem Pert

Set type: genes differentially expressed after treatment with a drug or compound
Resource: https://clue.io/

Up-regulated or higher (43):
- ACO2 (aconitase 2)
- ADCY3 (adenylate cyclase 3)
- ANKRD12 (ankyrin repeat domain 12)
- AP3S2 (adaptor related protein complex 3 subunit sigma 2)
- APMAP (adipocyte plasma membrane associated protein)
- ARFIP1 (ARF interacting protein 1)
- ARID4B (AT-rich interaction domain 4B)
- ARIH1 (ariadne RBR E3 ubiquitin protein ligase 1)
- ATP6V0E1 (ATPase H+ transporting V0 subunit e1)
- BEX4 (brain expressed X-linked 4)
- BTBD2 (BTB domain containing 2)
- BTF3P11 (basic transcription factor 3 pseudogene 11)
- C2CD5 (C2 calcium dependent domain containing 5)
- CAPN10 (calpain 10)
- CD81 (CD81 molecule)
- CDH3 (cadherin 3)
- CLEC4A (C-type lectin domain family 4 member A)
- CLN3 (CLN3 lysosomal/endosomal transmembrane protein, battenin)
- COA1 (cytochrome c oxidase assembly factor 1)
- COQ8A (coenzyme Q8A)
- CRB1 (crumbs cell polarity complex component 1)
- CUL5 (cullin 5)
- CYP1A2 (cytochrome P450 family 1 subfamily A member 2)
- CYP51A1 (cytochrome P450 family 51 subfamily A member 1)
- CYTH1 (cytohesin 1)
- DST (dystonin)
- EHD2 (EH domain containing 2)
- EP300 (EP300 lysine acetyltransferase)
- FBXL12 (F-box and leucine rich repeat protein 12)
- GAPDH (glyceraldehyde-3-phosphate dehydrogenase)
- HLA-DRA (major histocompatibility complex, class II, DR alpha)
- HUS1 (HUS1 checkpoint clamp component)
- IFNAR1 (interferon alpha and beta receptor subunit 1)
- IL16 (interleukin 16)
- JUN (Jun proto-oncogene, AP-1 transcription factor subunit)
- MSX1 (msh homeobox 1)
- NOL3 (nucleolar protein 3)
- NOTCH1 (notch receptor 1)
- NPHP4 (nephrocystin 4)
- RASGRF1 (Ras protein specific guanine nucleotide releasing factor 1)
- STK10 (serine/threonine kinase 10)
- TBC1D1 (TBC1 domain family member 1)
- TRIM13 (tripartite motif containing 13)

Down-regulated or lower (67):
ABCA5, ABCA6, ACOT7, AKR1B1, AMACR, APBB2, ASS1, ATP2C1, ATP8B4, ATXN2L, BBIP1, BBX, BHLHE40, BIRC7, BSPRY, CA4, CARMIL1, CDC14B, CDC40, COCH, CREB1, CTTN, DBH, DPP6, DRAM1,
EED, FAM149B1, FAM153A, FOLH1, GABBR1, GABRR2, GRN, GYG2, HDAC6, HDGFL3, HGD, HLA-DMA, HOMER2, HSPH1, IGHM, LINC01565, MELK, NALF1, NIPSNAP1, POLR1HASP, POU3F2, PRPF18, PTPRF, RAI14, SGF29,
SH3BP5, SMNDC1, TFAP2A, TIMM9, XBP1, ZNF839, ZNF84, ZNF93, ZNHIT1, ZNRF4, ZP2, ZPBP, ZRSR2, ZSCAN12, ZSCAN16, ZYX, ZZEF1
